Organism: Homo sapiens
Source: Enrichr library LINCS L1000 Ligand Perturbations
Set type: genes differentially expressed after treatment with a ligand
Resource: https://clue.io/

Up-regulated or higher (132):
SNAP25, RPL27A, CDH11, IL32, STS, WNT5A, PIP, GALC, IL15RA, APBB2, ADM, TFF1, TMEM14A, VEGFA, CASP10, ZEB1, SERPINB1, RPL38, AIM2, GZMA, XK, TTN, RHOV, IGKC, TOX3,
ABCG2, NAT1, LGALS3BP, IRS1, CD9, ACTA1, PI3, CXCL9, DDX17, GMFB, GPRC5A, CFH, CRYM, NEB, ZBTB20, PLAU, NTRK2, PDZK1, CDC42, IGKV1-5, NFKBIB, DERA, YWHAE, H4C11, ENC1,
ARG1, NKG7, MMP3, PDZD8, NRIP3, HHEX, BMP2, PTPRN2, S100A12, PELI1, CXCL1, KAT6B, MMP10, S100P, MARCKS, NEFH, HSPB8, PSTPIP2, CASP1, PDZK1IP1, CXCL8, NTS, ASXL2, RNF167, MME,
IKBKE, SCUBE2, FERMT1, IGHM, CST7, SERPINB3, RHOBTB3, BIRC3, CAV2, ETS2, BASP1, SOCS1, PDGFRL, FBXL5, CTBP2, CTSS, SFRP4, GJA1, C1QB, MMP1, S100A6, MYH2, PRG2, MT1E, STC1,
IGHD, PTHLH, RHOB, SLC27A2, OSR2, MMP12, S100A9, GPX2, MSMB, GBP1, TXN, SERPINB2, SFN, HP, MAFF, S100A1, CA2, RPL37A, EIF5A, MUC5B, ASCL1, TCN1, PHLDA2, CD24, SCG5,
C6orf62, PTPRE, FCER1G, TFF3, SOD2, SNRPE, CAV1

Down-regulated or lower (152):
ATP2B4, CPVL, PPP3CA, FGFR3, NELFCD, ATP5F1E, CYP4B1, MFAP5, EMX2, MEOX2, ABHD4, ANGPT1, RAB3GAP2, PRAME, CYTL1, LAMP3, SLC5A6, SFTPD, AKT3, SPARC, MSL1, TNS1, TYRP1, SH3GL3, CLMN,
PSAP, SQLE, OBSL1, DDX17, FLNA, HLA-DQB1, ALDH1A2, PEG10, CYP1B1, SRP72, PHYH, CCNI, ACP6, FABP4, MOXD1, HPGD, EGFL6, SYCP2, ARG2, NEK7, CENPF, RBMS1, IARS2, ANPEP, FOLH1,
SOX11, TGFBI, L1CAM, PVALB, SPR, COL6A1, SRPX, CNBP, IL13RA2, EPHX1, ST14, PUF60, PDE3B, MEIS1, ADGRL2, LUC7L3, MAGEA12, DKK1, LRRFIP1, NFATC3, FN1, TM4SF1, TGM4, F13A1, MAB21L2,
WIF1, USP25, LOX, CD52, RNF130, KLHL24, YWHAB, AIDA, CTSZ, CADM1, ASPN, ATP6V0E2, MSX1, APLP2, ARL6IP1, MARCO, SEMA3C, FNBP1, SFTPA2, DDHD2, PKD1P1, S100A10, LPIN2, PSPH, MAL,
GALNT2, SPINK2, SERPINA7, GOLM1, EFHC2, ANO1, PLAAT3, SLC2A10, VIM, LAMC1, GGH, NFIB, LRBA, HACD1, MAGEA5P, EFNB2, GOLGA8B, WNK1, ATP1B3, TUBA1A, TLR7, MAGEA3, GATA3, SLC20A1, CD99,
LHX2, FOXG1, HSP90B1, TIMP3, TRPS1, GOLGA8A, LRP5, PTGDS, ADH1B, HOPX, GNAS, PDHX, MAGEA6, MAP9, PCP4, CDK19, RPN2, FGF9, EMP1, SEPTIN6, COCH, PRELID3B, MECOM, PTMA, ARHGAP15,
PLXNA1, EFR3A

Set: IL17-BT20
